# KU-C104502N

Organism: Homo sapiens
Source: Enrichr library LINCS L1000 Chem Pert Consensus Sigs
Set type: genes differentially expressed after treatment with a drug or compound
Resource: https://maayanlab.cloud/sigcom-lincs/#/Download

Up-regulated or higher (246):
ABCA8, ACTA1, ACTA2, ACTC1, ACTG2, ADA, ADGRG2, ADIRF, ADRB2, AKAP12, AKAP7, AMIGO2, ANKRD10, ANO1, ANXA1, AOC3, APOD, ARHGEF3, ASRGL1, ATG3, ATP6V1G1, BEX1, BEX3, BPGM, BST2,
C1QTNF3, C7, CADM1, CAMK2N1, CANT1, CARD10, CARHSP1, CAV1, CAV2, CCND2, CD163, CD93, CDC20, CDKN2A, CFD, CFI, CKM, CLEC11A, CLIC3, CLU, CNPY2, COL9A3, COLEC12, COMMD4, CREB3L2,
CRELD2, CSRP1, CSRP3, CSTA, CYP4B1, DAPK1, DCLK1, DERA, DES, DMD, DNAJA3, DOCK10, DSG3, EFNA1, EGFL6, ERGIC2, FABP5, FEZ1, FGFBP1, FKBP11, FSD1, G3BP1, GABRP, GALNT3, GBP2,
GEMIN4, GLDC, GMDS, GOLGA8A, GOLGA8H, GRK5, GSTA4, GTF2H5, GZMB, HBB, HERC5, HERC6, HMG20B, HOPX, HOXB7, HOXC6, HSPB8, IDH1, IFI16, IFI27, IFI35, IFI44, IFI44L, IFI6, IFIT1,
IFIT3, IFRD2, IGF1, IGF2BP3, IGFBP6, IL1RN, IQGAP2, ISG15, ITGA6, ITM2A, KIF20A, KIF5C, KLHL41, KRT13, KRT14, KRT17, KRT18, KRT5, LRRN3, LSM3, LSM7, LY6E, MAFB, MAGED2, MAPKAPK3,
MCOLN1, MERTK, MGST2, MGST3, MPZL2, MRPS2, MS4A4A, MT2A, MX1, MYBPC1, MYH11, MYL1, MYL2, MYL6B, MYLK, MYOM2, MYOT, NAGK, NDUFA7, NDUFA8, NDUFS6, NEDD9, NES, NKX2-2, NLRP2,
NOSIP, NR0B1, NUDT11, NUP188, NUP85, OAS1, OAS2, OAS3, OASL, PACSIN3, PAN2, PDIA4, PDLIM5, PEG3, PERP, PIGP, PKP1, PLCB3, PLK1, PLN, PLTP, PON2, POP7, PRF1, PRPF4,
PTCH1, PTN, PTPN13, PTPRN2, PWP1, RAB11FIP1, RAMP1, RASIP1, RBP1, RBPMS, REEP1, RESF1, RFC2, RIOX2, RPL39L, RSAD2, SAMD9, SAMHD1, SCEL, SCGB1A1, SCGB2A1, SCGB2A2, SCYL3, SDF2L1, SEC61B,
SERPINB2, SH3YL1, SIGMAR1, SKP2, SLC15A2, SLC1A3, SLN, SLPI, SNX10, SNX11, SORBS1, SORD, SPARCL1, SPRR3, SRPX, ST3GAL5, STOM, SYNM, TACSTD2, TENT5A, TESC, TFPI, TGFBR2, TGFBR3, THBS4,
THYN1, TMED3, TMEM100, TMSB15A, TNFSF10, TNFSF4, TNNC1, TNNI1, TNNT1, TP63, TRIM14, TSPAN13, TTN, UBE3C, UNG, USP18, VCP, VSIG4, VSNL1, ZBTB20, ZNF652

Down-regulated or lower (248):
ACAA2, ACOT7, ACSL1, ACSL5, ADAMDEC1, ADM, AKR1B10, AKR1C1, AKR1C2, AKR1C3, ALDH2, ALDH5A1, ALDOB, ARG1, ARMCX1, ARPP19, ARPP21, ARSJ, ASAP2, ASB1, ASB13, ASCL1, ATP2B1, AZGP1, AZIN1,
BMP2, BRD4, CA12, CA2, CCL20, CCN1, CCN2, CCNI, CD177, CD27, CD44, CD79A, CDH1, CDKN1A, CEACAM1, CGRRF1, CHFR, CHI3L1, CLCA1, CLCA4, COL5A1, COL6A1, COL6A2, COL8A2, COPS8,
CPT1A, CRABP1, CSGALNACT2, CXCL1, CXCL8, CYP1B1, DDIT4, DDX3Y, DDX42, DHRS9, DIDO1, DIPK1A, DNAJB6, DNASE1L3, DOK5, DYNC1LI2, EGR3, EIF1AY, EMX2, ENO2, ENOPH1, EREG, FABP1, FADS1, FAM171A1,
FGFR2, FGL1, FKBP1A, FOSB, FTH1, G0S2, G6PD, GABRA2, GALC, GCLM, GEM, GOT1, GPA33, GREM1, GSE1, GULP1, HBEGF, HBS1L, HEBP1, HERPUD1, HMGB3, HMOX1, HSD11B2, HSPH1, IARS2,
IDI1, IFRD1, IGFBP2, IGFBP5, IL7, INHBA, INSR, ITGB1BP1, JAG1, JMJD6, JOSD1, KCNK12, KDM5D, KIF1A, KLF6, KLK6, KRT20, LGALS4, LHFPL2, LOXL2, LRRC19, LTBP1, LTF, LXN, MAP1LC3B,
MARCKS, MME, MMP11, MMP12, MMP3, MMP8, MMP9, MOSPD1, MOXD1, MS4A12, MSMO1, MT1M, MXRA8, MYB, NDUFA10, NEBL, NEO1, NFIL3, NNMT, NQO1, NUAK1, NUPR1, NXPE4, OGFRL1, OLFM4,
ORM1, PASK, PBLD, PCK1, PCLO, PDPK1, PDZD8, PER1, PER2, PFKFB3, PHLDA2, PHLPP2, PHYH, PIP4K2A, PKD2, PLA2G4A, PLAUR, PLIN2, PLK2, PLOD2, PLPP3, PLS1, POSTN, POU2AF1, PPARG,
PPP1R14D, PRR7, PRRG1, PRSS12, PSD3, PSEN1, PTX3, PXMP2, PYCARD, QPCT, RCAN1, RFTN1, RGS2, RGS4, ROCK2, RPE, RPS4Y1, RTN3, RTN4, S100A6, SCD, SCG5, SDC2, SEL1L3, SEMA3C,
SERPINA1, SHB, SLC20A1, SLC26A3, SLC38A1, SLC7A11, SMAD1, SPRED2, SPRY2, SPRY4, STAG3, STC1, STC2, STUB1, SULF1, SUPV3L1, SYNDIG1, TBC1D9, TDP2, TFDP2, TFF1, THBD, THBS1, TIMP3, TMEM14B,
TMEM158, TNFRSF11B, TNIP1, TNS3, TRAF5, TSPYL5, TXNDC9, TXNRD1, TYR, TYRP1, UCP2, UGT2B17, UGT2B28, VCAM1, VEGFA, VOPP1, VPREB3, YWHAH, ZFP36, ZG16, ZIC1, ZNF239, ZNF423
